Organism: Homo sapiens
Source: Enrichr library LINCS L1000 Chem Pert
Set type: genes differentially expressed after treatment with a drug or compound
Resource: https://clue.io/

Up-regulated or higher (70):
PRPF18, WNT7A, ENPP1, NPEPL1, RREB1, EDA2R, PLEKHH3, USP15, PHKA1, PAH, REEP4, PKLR, IGHMBP2, CYP3A43, MARS1, PCNA, ITGB1BP1, DNTTIP2, MLNR, PPP1R14B, TALDO1, NQO2, KAT8, HUNK, HERPUD1,
ZNF839, TANC2, CXCR5, PPIC, ARHGEF12, ZZZ3, FASTKD5, LSM14A, ARHGAP33, APMAP, HLA-DRA, APOC4, LRP3, CTTN, TNFRSF9, TMEM8B, CPD, CDK17, ZZEF1, IFT122, KCNQ1, ZNRF4, HBB, ZP2, CTNNAL1,
RPA1, LPAR2, ELOVL6, SMC3, HTR5A, ZNF443, CYP2E1, SNX11, ETS1, NPDC1, ADRA1A, KBTBD11, BRD3OS, WSB2, ATP6V0A2, DTNB, CDC14B, ZNF84, NPRL3, CEP76

Down-regulated or lower (48):
CACNB1 ARL4C CPS1-IT1 CPS1 ALDH1L1 BLOC1S1 CD84 ADCY2 AKR1C1 DEPDC5 ACSBG1 ARHGAP25 MYDGF TRAM2 CLDN7 DR1 ARPC4 DHRS2 FXYD5 ARL3 NOP14-AS1 PPP1R17 ATG12 HSD17B12 ATG3
BNC2 CIB2 PRKAR1B CEP57 BUB1 ABHD5 AGAP2 CALCB ADM BABAM2 GOLPH3 GPATCH8 HCG4 CEP85 CYP4F11 EPHB1 PUM2 DNAL4 BLNK RRN3 GCG DNASE2 ANK1

Gene set: CPC002 HA1E 24H-pifithrin-a, cyclic--10.0
